Gene set: 5-NITROACENAPHTHENE
Species: Homo sapiens
Database: Enrichr library LINCS L1000 Chem Pert Consensus Sigs
Set type: genes differentially expressed after treatment with a drug or compound
Resource: https://maayanlab.cloud/sigcom-lincs/#/Download

Up-regulated or higher (244):
HSD11B2, TUBB2A, COG7, AP2B1, KHNYN, TCN1, FASN, IL18, SPINK1, GOT1, PRUNE2, BTG1, ADIRF, RASGRP1, LIN28A, RHOD, PDLIM1, APLP2, PSAP, LGALS2, GSE1, CD1E, FZD7, AKR7A2, FLRT3,
NPIPA1, BACE2, EML2, OXA1L, S100A9, MYH10, TTC39A, EPS8L1, GPER1, RRAS2, GJA1, ANXA2, NKG7, CDKN2A, P2RX4, SINHCAF, LAMB3, SLC6A8, HOXB7, WFDC2, RAB11FIP1, OLFM4, HOXB6, BCL7A, MME,
NLRP2, ABLIM1, HNRNPL, CAPN1, SSR3, NR1D2, FADS3, S100P, ENPP2, NVL, CD40, NMU, SERPINA1, ZFYVE21, CCNB1IP1, LIMA1, PRKCQ, L1TD1, EPHA4, AIDA, SULT1C2, SLC3A1, CAV2, MUC4, PI3,
LITAF, CDC42EP3, CAV1, IGFBP6, IMPA2, NPIPB3, CXCR4, HPGD, DCPH1, HOXB2, TOB1, EIF1AY, FXYD2, SDHA, STK39, DDX3Y, SORL1, NAT1, EPB41L4B, CDA, TACSTD2, CYP26A1, CLDN7, CERS2, DLD,
METTL17, HYAL1, PROM1, SPR, ADCY1, CELSR2, EEF1A2, DECR2, TIMP3, PTP4A1, SLC6A14, TARBP1, DLG5, RARRES2, IRF6, PGGHG, EMX2, GLUL, GULP1, TULP3, ANXA4, INAVA, GREB1, MYB, TRH,
ZNF185, CST3, PRSS8, SET, ID1, ADH1B, USP9Y, RNF41, EPS8L2, GZMH, ADRB2, CA2, GNLY, SPINT1, MEIS1, DENND2D, ESRP2, LYN, AOC1, ADO, DNAJC10, TMPRSS3, IRS2, RXRA, COL4A3,
COBLL1, NPR3, PDZK1, ESRP1, IRS1, SLC39A6, RAB25, RHOB, TBC1D9, INPP4B, F3, ZFP36L2, NPY1R, ADAM28, RAP1GAP2, UQCRC2, KDM5D, SYNE2, SLC27A2, AGAP1, BLNK, KRT19, GATA3, SIRT3, OAT,
NUSAP1, AKR7A3, SCGB2A1, MUC1, MUC5B, NFIL3, RBBP8, SH3YL1, PALLD, TRAF5, TUFT1, SPIB, PER1, BPIFA1, ERBB3, P3H2, OXR1, S100A8, LEFTY1, ITGB7, GZMB, FZD5, MCOLN1, TGFBR2, CASP2,
CDH16, CITED2, ATP6V0A4, HNRNPA1, TSPAN1, SLC39A8, ASNS, EIF2S3, DAZAP2, LAMA3, PAXIP1, TMC5, CCN5, DEFB1, CSTA, DDIT3, LCN2, CDH1, NXN, UBE2H, ATP2B4, CX3CR1, CBS, FEZ1, PTER,
SCNN1A, EZR, CIAO3, ARNT2, ESR1, AMOTL2, RPS4Y1, FBLN1, NR1H2, ADH5, ACKR3, SLC38A1, LPCAT1, PSAT1, ATP5F1B, GCDH, VAMP8, YWHAH, SUCLA2

Down-regulated or lower (248):
IL6R, LOX, FCGBP, HSD17B12, C1QA, RUNX3, LAMP3, ADGRL4, SLC35G2, STC1, TMEM14B, CKS2, PPARG, TENT5A, APOLD1, PDE10A, NR2F1, REEP1, PDLIM4, CCL20, GMFG, MAPK13, PLXDC1, GGH, CLC,
LGALS3BP, SAMSN1, SYNM, SEC61G, CHST7, FEZ2, TIAM1, GGCT, MT1X, SIGLEC1, DENND5A, COMT, RPL26L1, GLS, CLGN, MLLT11, IKZF1, SMC1A, TBC1D4, SFN, ATP8A1, UCP2, PPP2R2B, PDE8B, CXCL8,
MLF1, YWHAB, GOLT1B, PTP4A3, TNIK, PTDSS1, LMCD1, TUBA4A, MMD, ADAP2, CREM, LAPTM4B, LYZ, TPPP3, NES, ELF5, TIMM9, ADGRF5, PLXND1, ATXN1, STAB1, PCSK5, ELK3, PLXNC1, TGFBI,
FGFR4, DPYSL3, PLAT, ATP5F1E, PLOD1, CD302, SNRPD1, KDELR3, COCH, ABCC5, ENG, RRAGD, TPRKB, LIMK2, FHOD1, TM4SF1, RNF128, SPP1, IL13RA2, SNX11, PLSCR4, RBP1, MALL, COL6A3, DOK5,
SLIRP, SOBP, KRT10, RANBP6, SNRPG, MPPED2, PLOD2, CEP170, SPARC, ASPH, C5AR1, SRGN, CKLF, CDH5, CXADR, PCDH17, MT1F, SCRG1, IGFBP5, CX3CL1, COTL1, IFI44, CD163, PEG3, NPTX2,
IFI44L, MX1, PFN2, PEX11A, SLC25A14, NECAP2, SFRP1, CLEC2B, INHBA, PUF60, FABP7, SST, FXR1, AKAP12, MSN, RPL36, FOSB, IL1R1, TCIM, MINK1, CD52, FKBP10, CSGALNACT1, GNG11, MARCKS,
TMEM123, RGS5, LPL, LMO2, PADI2, PIR, SNRPB, COL3A1, SRPX, MCUB, POLG2, IFRD2, BID, PRG2, HSPA14, TUBB6, KIF5C, HOPX, MLLT3, SERPINE1, P4HTM, PSMD10, AKR1B1, A2M, HEY1,
ID4, PDGFD, HMG20B, TBCB, RAB31, ST6GALNAC5, C1QB, KCNJ2, CPVL, TSPAN4, STK10, CXCL10, CHN2, RSAD2, HSPA1A, COQ8A, TAC1, MT1M, SVIL, PKIA, ICAM2, MAGED1, WWTR1, BGN, CDK2AP1,
STAP2, CDH2, SNRPF, TNFAIP6, PLAAT1, AQP3, GSTM3, APOC1, CYTL1, PMP22, FGF13, DAPK1, LEF1, MX2, PCNA, THAP11, CYP4F3, TMEM204, SPARCL1, STK26, NSG1, ZC3HAV1, PDGFC, SERPINE2, LSM5,
GSTA4, AKR1B10, PDLIM3, POLR2I, MCAM, DIRAS3, LYPD1, COL15A1, SGCE, FXYD5, TMEM45A, MGP, SOX9, E2F3, CD93, ARHGDIB, UCHL1, LRP4, LIMS1, RASSF2, LAMP5, GNAS, FCGR2A
